Organism: Homo sapiens
Source: Enrichr library LINCS L1000 Chem Pert
Set type: genes differentially expressed after treatment with a drug or compound
Resource: https://clue.io/

Up-regulated or higher (122):
AKR1C1, AKR1C2, AKR1C3, ALCAM, ALDH3A1, ALDH3A2, AMACR, AMFR, ATP2B4, ATP6V1A, AUH, BAMBI, BCL11A, BNIP3, C1S, CAPN1, CASK, CASP7, CAT, CCDC92, CCN3, CDH1, CDIPT, CFB, CHST15,
CLU, COL4A1, COL4A2, COXFA4L2, CYB5A, DEFB1, DNAJB9, DSP, DUSP10, DYNLT3, EAPP, ERMP1, F12, FGB, FGF9, FGG, FOSL2, FXYD3, GABARAPL2, GJA1, GLS, GREM1, GSTA1, GSTA4, H1-0,
H1-2, H2AC6, H2BC12, H2BC5, HBB, HCFC1R1, HLA-DQA1, HMGCS1, HMOX1, HSPB1, HTATIP2, IFI27, IFITM1, IFITM2, IFITM3, IL6ST, JUP, KLHL24, KRT5, KRT6A, LAMP2, LBH, LCN2, LRP4, LY6D,
MAGED2, MAN1A1, ME1, MME, MTSS1, MUC1, MVP, MYB, NNMT, NUPR1, ORAI3, P4HA1, PAPSS2, PBXIP1, PERP, PIEZO2, PIK3R3, PINK1, PIR, POLR1D, PRKCZ, PRSS23, RETREG1, RIT1, S100A7,
SCARB1, SHC1, SIAH2, SLC15A2, SLC1A1, SLC27A2, SLPI, SPTBN1, SRC, SYBU, SYNE2, TMEM59, TNFSF10, TPP1, TRIM16, TSPAN13, UGDH, VAMP1, VAT1, VAV3, WFDC2, XBP1

Down-regulated or lower (161):
ANK2, ASF1B, ATAD2, AURKB, BIRC5, BMP2, BPHL, BUB1, C7, CAPN2, CAST, CCL2, CCNA2, CCND1, CCNF, CDC20, CDC45, CDCA4, CDCA8, CDK1, CDK4, CENPU, CEP55, CHIC2, CPE,
CSE1L, CSRP1, CXCL14, DBF4, DHFR, DKK1, DLGAP5, DNAJC9, DONSON, DSCC1, DTL, DUSP4, DUSP6, EEF1D, EIF4A1, EPHA2, ETV1, EXO1, EZH2, F3, FANCI, FEN1, FOSL1, FOXM1, FST,
G0S2, GALNT3, GEM, GINS1, GINS2, GLIPR1, GTSE1, H4C3, HAT1, HBEGF, HELLS, HJURP, HMGB2, HMMR, HSPD1, IER3, IFRD2, IGF1, IGL, IL13RA2, ISLR, JADE2, KCTD12, KIF11, KIF18B,
KIF20A, LAPTM4B, LMO3, LUM, LYPD1, MAD2L1, MAFF, MCM10, MCM2, MCM4, MCM5, MCM6, MCM7, MCUB, MELK, MYBL1, MYC, NASP, NCAPG, NCAPG2, NCAPH, NDC80, NFIB, NOLC1, NR2F1,
NT5E, OGN, PBK, PCLAF, PCNA, PCSK1, PDGFRA, PEG10, PHC2, PHLDA1, PHLDA2, PLAT, PLK1, PNP, POLE2, PPAT, PRNP, PRSS3, PSRC1, PTGDS, PTX3, RAD51, RBBP8, RFC3, RFC4,
RFC5, RHOBTB3, RRM1, RRM2, SFRP1, SLC20A1, SLC5A3, SNX7, SOBP, SOX9, SPDL1, SPRY2, SPRY4, SSRP1, STX1A, SUV39H1, TACC3, TBX3, TFDP1, TFPI2, TM4SF1, TOP2A, TPX2, TRIP13, TSPAN4,
TSPAN8, TYMS, UAP1, UBE2S, UBR7, UPP1, WT1, YKT6, ZFPM2, ZWILCH, ZWINT

Gene list: LJP007 HCC515 24H-PD-0325901-10
